Organism: Homo sapiens
Source: Harmonizome dataset LINCS L1000 CMAP Chemical Perturbation Consensus Signatures
Set type: small molecule perturbation
Association: gene-small molecule associations by differential expression of gene following small molecule perturbation
Measurement: gene expression by L1000 assay

Increased expression (221):
SLC36A1, ALDOC, CLEC2D, PCBD1, SOX10, SYNE3, RAP1A, TNFRSF4, GOLGA2, USP22, CD19, SLIT2, COL1A1, MXRA5, CETN3, MCM3, TMEM50A, GPR171, ECH1, CD22, EBNA1BP2, PHACTR4, CTSD, SP140, COL6A1,
IL2, ERBB3, IGFBP4, GAS7, LMNA, RPAP3, DHPS, TESK1, FLII, LAMB1, SGK1, SERPING1, CLCC1, TDO2, LGALS14, THBS2, TNFRSF9, CDO1, INHBB, MUC5B, CD72, GHR, TRIP10, PLAGL1, CDH11,
SH3PXD2A, ZC2HC1A, ACTN4, IL10, NUP93, JAK1, CYP26B1, SMARCE1, ARNT, KCNN4, ZCCHC24, PXN, GBP2, SRSF4, FAM30A, DUSP2, COL5A1, TNIP2, EPHB3, CYTIP, IRF4, MUC1, SLC38A4, HTATSF1, CES1,
EIF3E, PLPP2, TOP2A, PTDSS1, SERPIND1, MEST, FNBP1, KRT12, STAT3, URI1, PDGFRA, MAGEA1, ZBED2, VPS72, EMC2, CD248, PARP1, GAGE1, SLAMF7, MAP1S, CEP15, KRT14, PPP1R16B, MTERF3, GSTM5,
SSR2, LTA, NFE2L3, NDST2, ENTREP3, PRSS12, PLXNA1, HARS2, HECTD3, RAB33A, CMPK1, RYR1, SEPTIN11, CAPNS1, SAGE1, MAGEA3, EGR2, ZFHX4, ZNF132, ADCY3, CLPX, EPB41L2, FBL, CSNK2B, MBIP,
CYP2D7, EXOSC7, PTPN1, CDK5RAP2, BLMH, SNX27, PKM, SLC26A2, PHACTR1, MMP19, RNF144A, ADK, IFNG, WASF2, MGLL, CLEC11A, MAP3K6, LAPTM4B, SV2C, IFT74, ABCA8, SCAMP3, ENO1, VGLL3, EVI5,
FCGR2B, SUN2, SEPTIN7, PCOLCE, FKBP9, HPS5, CUL7, MFAP2, NSA2, TBC1D2B, LUM, B4GALT2, NF2, SDHB, OLFML1, DDR2, PCSK6, RHOG, SDC3, CETP, HNRNPH3, RTL8A, KRT8, CLK2, CEP250,
PDCD5, GLDC, EIF2B3, AVIL, STEAP3, HDHD5, DDAH2, GOSR1, STXBP3, IL2RA, PRSS21, GIMAP5, SLCO5A1, GABRE, ACTB, NABP1, ALPP, BATF, LIMS3, TRIM21, FAT4, DYNC1I2, UGT2B4, CYP3A43, GAS1,
ASB1, ATP1A1, BTN2A1, DKK2, GGH, ZNF217, P4HA1, GPI, IL5, TWIST1, PLAGL2, DPY19L1, TRMT9B, ETV1, EIF3I, AICDA, EFNA5, PER3, SLC44A1, MAP7D1, FAM50A

Decreased expression (284):
CD1E, EGOT, C3orf52, TFDP2, LYZ, TSPYL1, RPRM, CAPN9, LIM2, CD1B, HHIPL2, RAB21, HPS1, NUSAP1, LINC01260, PRLR, EMC8, S1PR2, BTF3P11, CPE, RAD52, SLC4A1, INHA, GPR32, AHSP,
PTCRA, MYCN, OIP5, NPHS1, BIRC2, EPB42, CD1A, DNTT, CCNB2, YAP1, PTPRB, SLC12A3, IPPK, PITPNC1, TP53TG1, PLEKHA8P1, TYROBP, DDIT3, ADGRG1, MAPK10, KCNJ6, GNG3, UMOD, FAM110D, PIGQ,
PEX5, REPS2, VRTN, HIGD1B, TLK2, RBMXL2, TOP1, EMCN, RND1, ROM1, AJAP1, TEK, STRAP, ZCWPW1, ERBB4, HYDIN, ZNF544, LZTFL1, EPB41, ENPEP, SNX3, PRR34, CFAP410, LST1, DNAJC15,
FOXO3, LYZL6, VENTX, ALAS2, CX3CR1, CNOT7, VANGL1, CCIN, TRIM46, SYTL2, SNX29, SLC22A2, CC2D2B, SLC4A8, NAGPA, SLCO2A1, PGM5, SEZ6L, AGPAT5, PRRG2, DDO, PNPLA4, BMP6, FGF2, SLC22A6,
OR7C2, SLC28A2, ECE2, SLC13A2, MRPL49, PMM2, NOX4, HBD, P3H2, EFR3A, NALF2, CHRNA3, KRT3, NT5M, TRAPPC9, PDHX, SLC7A7, ALK, SNTG2, PMS2P3, GLRX5, VPS11, PLN, KL, AQP2,
KRT38, NAA40, SPOCK1, MATN3, FCN1, PMS2P5, WBP11, CYP17A1, TAL1, DERA, CEP70, CLUHP3, ISG15, ZIC3, STMN4, L1TD1, SHQ1, GUK1, CSNK1G2, DYRK1A, CYP11A1, ERI2, RAB32, PRDX2, KLK12,
FZD4, ARR3, SPRING1, LYPD3, HCRTR2, PPP1R12B, AIF1, GNA14, ADAM20, ARHGEF10, ABCB9, SAT1, FOXH1, ATXN2L, C2CD2, MDM4, DEXI, CAB39L, TBC1D30, BCL7A, CD1C, MYCT1, GSTCD, CUBN, POU5F1B,
THBD, FGL2, LAMA1, TAOK2, RHPN1-AS1, KLHL1, METTL16, NEIL3, FCER1A, RIMS2, WNT8B, CD7, HOXA3, SNCA, PDIA2, CLCN1, KCNJ5, ATP2A3, NECAB2, NUDT15, H2BC3, BRD7P3, CDH22, SCAND2P, ADM,
COPS7A, SLC2A9, FAM117A, NEURL1, LINC01587, LINC01565, DOLK, NYX, KCNAB3, INCENP, AQP3, ZNF263, MAPRE1, TIMM22, SPINK4, FYB1, KCNJ16, SH2D1A, OSTM1, CHFR, HRK, TRAK2, ACSBG1, MLYCD, KIAA1614,
ZNF385D, H2AC18, SYP, METTL9, CRYBB2, XK, CD8A, LPAR3, AKAP3, RNF128, NOP10, TSHR, SCN3A, TNFSF13, ASTN1, NUP58, LRP2, SNTA1, RAB5IF, LY6G5C, DMTN, EXOSC4, CLDN6, ADPGK, SMPD3,
SULT4A1, ZNF85, CCP110, CCNC, ABHD8, PTGES3, SCAF4, PARP2, DR1, HIRA, CCDC15, CNGA3, TEX11, BMP7, AQR, OTUD7B, TCF15, FCER1G, PCYT1B, HAT1, HMBS, LGALS2, NFE2, SERPINI1, H4C1,
NELL1, SLC39A1, METTL22, SLC8B1, CNN1, CUX1, KCNMB4, VIPR2, MNDA

Set: BRD-K76500652
